Goserelin (acetate)_LOX-IMVI
Homo sapiens, Harmonizome dataset Tahoe Therapeutics Tahoe 100M Perturbation Atlas

Goserelin (acetate) perturbation in LOX-IMVI cell line (Tahoe Therapeutics)

Set type: drug perturbation
Association: gene-drug perturbation associations by differential expression of gene following drug perturbation
Measurement: gene expression by RNA-seq

Increased expression (100):
AKAP12, EXT1, ERRFI1, RPS6, RPS3, ASPH, PPP3CA, SAMD4A, HNRNPA2B1, SDCCAG8, ABL2, HSPA8, PLOD2, MARCHF4, HDAC9, SLC2A3, MSN, SMURF2, NEDD4L, CALD1, RPS12, HIVEP2, DOCK4, MYO10, NPM1,
HMGA2, RND3, EFNA5, APLP2, MYH9, RUNX1, TEAD1, ASAP1, ITGA6, RPS2, PTPRG, BRD2, YBX3, PPP1R15A, KTN1, MT2A, JMJD1C, LIMA1, NAV3, ETS1, SAMD3, RPS8, MAP4K4, ESM1, DSCAM,
DYNC1H1, IMMP2L, TPM3, PBX3, ZSWIM6, MACF1, DOCK1, EIF4G3, DCBLD2, EIF4G2, PRKG1, RPL12, EEF1G, INTS6, RASSF8, ZNF638, RPL26, HSP90AB1, USP34, OGT, ITGA2, NAP1L1, ERC1, RPS17, EIF3A,
ANK3, EGR1, NABP1, JUN, PALM2AKAP2, RPL14, ZEB1, PITPNC1, VMP1, PTPRD, AHNAK, RPL37A, TRIP12, FTL, SIPA1L1, CORO1C, TXNIP, BNIP3, KPNA4, DST, MCL1, HSP90AA1, EEF1A1, GPHN, HADHA

Decreased expression (100):
MMP12, HSP90B1, GAPDH, GPC6, LSAMP, CD109, VIM, SLC8A1, ERO1A, TMSB10, ANXA2, CDH13, FNDC3B, PABPC1, PLEKHA5, ADAM9, ZNF292, HMGA1, DTNA, UGCG, PHACTR1, NUP58, WSB1, FN1, WDR45B,
RBPJ, PDE4D, RBMS3, LMAN1, GNAS, PKM, HSPA5, CNOT2, NDRG1, ZNF207, UBR5, PTK2, VEZT, TRPS1, ARID2, KLF7, EPB41L2, RBMS1, BMPR2, PDPK1, HILPDA, VDAC1, SPAG9, TANC2, APBB2,
BNC2, SMAD3, ZMYM2, POLR2A, ABCA1, NLGN1, SBF2, MYOF, PAN3, IFI16, RAB6A, GBE1, BTG1, YWHAZ, TMEM123, PTCHD4, USP3, MDM2, REV3L, PTBP3, TPM4, KPNB1, RNF145, RLF, TENM2,
P4HB, PDIA3, CDC73, HELZ, RPS24, PIK3C2A, LATS2, MON2, ZEB2, RPLP1, MED13, CAV1, NPC1, HSPG2, NRP2, FGFR1, SEPTIN7, TFG, TSC22D2, PNISR, TUBB, STRN3, KDM3A, TRAM1, EYA1
